Organism: Mus musculus
Source: KnockTF
Method: differential expression after knockdown or knockout of a transcription factor or cofactor; direction is not given

Most changed genes, in the source's order (200):
Mrc1, C1qb, Ccl7, Ccl8, Ccl12, Lgmn, C1qa, Atp6v0d2, C1qc, Ccl2, Ifi27l2a, Ms4a4c, Ifit2, Mertk, Gbp8, Saa3, Pf4, Aif1, Ifit1, Ms4a6b, Oasl2, Gpnmb, Parp12, Ppbp, Slfn8,
Tasl2, Rsad2, Slc15a3, Ednrb, Clec4a3, Rtp4, AI504432, Ms4a6c, Mx1, Klk1b1, Clec4n, Serpinb2, Mir155, Fcgr1, Irgm1, P2ry14, Ltf, Ms4a6d, Ifit3, Ctsb, Maf, Oas2, Tlr1, Cd274, Il18,
Tmem106a, Dab2, Mfge8, Egr2, Cd200r4, P2ry6, Iigp1, Slfn5, Clec10a, Pla2g7, Fnip2, Irgm2, Ccl6, Slc11a1, Ifi204, Errfi1, Gdf15, Il33, Apobec1, Marcks, Msr1, Fblim1, Gpr137b-ps, Nceh1, Mmp8,
Ms4a7, Clec2d, Igf1, Ly6a, Gbp2, C3ar1, Oas1a, Mmp12, Cd34, Filip1l, Hck, Ms4a8a, Pycr1, Fcgr4, Lpl, Camp, Il17ra, Parp9, Xaf1, Ptger2, Znfx1, Zfp36l1, Abca1, Fpr2, Dse,
Mmp13, Ifi47, Slc37a2, Ambp, Mndal, Ctla2a, Lgals3bp, Il1rn, Bst1, Zmat3, Dhrs3, Stfa2l1, Irf9, 2010315B03Rik, Smad7, Selenbp1, Zbp1, Cxcl10, H2-T24, Gas6, Gpr34, Abcg3, Hpgds, Tnfrsf12a, Rhov,
Tsc22d1, Lipa, Clec4a2, Tulp4, Parp14, Vit, Kcnn4, Rgl1, Slc31a2, Ccl5, Atf3, Phlda1, Slc40a1, Olfm4, Ifitm6, Apoc2, Il18bp, Csf1r, H2-Ob, Trex1, P4ha2, Pde7a, Id1, Mdfic, Itgb7,
Cxcl2, Slfn1, Slc7a8, Ctsh, Rigi, Egln3, Ctsd, Lpxn, Slco4a1, Bst2, Ctsk, Gpr65, Ddhd1, Thy1, Igtp, Ccr5, Ctsl, Btla, Hpgd, Map3k8, Plekhf1, Stx3, Il15, Ifi203, Ceacam10,
Cpeb2, Alcam, Atp13a2, Fabp4, Ctss, Fmnl2, Cbr2, Kmo, Kctd12, Cd86, Tmem140, Il7r, Csf2rb2, Mpeg1, Dmkn, P2ry13, Plk2, Fyb1, Cd200r1, Dtx3l, Akr1c18, Egr3, Gns, H2-Oa, Slc46a3

Perturbed factor: Meis1 (DataSet_11_082)
